Screen: Increased/decreased drug resistance in HAP-1, Thapsigargin 4 nM
Species: Homo sapiens
Database: BioGRID ORCS
Description: The authors screened for human ubiquitin pathway genes, including 629 E3 ubiquitin ligases and 56 deubiquitinating enzymes (DUBs), whose knockout led to increased resistance to the specified drug (positive log2fc) or increased sensitivity to the drug (negative log2fc).|Biological process: Endoplasmic reticulum
Cells: HAP-1 (Chronic Myelogenous Leukemia Cell Line)
Setup: Drug Exposure, 8 Days, Thapsigargin 4 nM
Phenotype: response to chemicals
Library: CRISPRn (Hundley, 2021) (CRISPRn, knockout, Cas9)
Format: Pool, positive and negative selection
Genes scored: 697
Analysis: Log2 Fold Change (L2FC)
Hit criterion: Score.1 (Log2FC) <= -0.3 AND Score.2 (p-Value) <= 0.01 OR Score.1 (Log2FC) >= 0.3 AND Score.2 (p-Value) <= 0.01
Study: Hundley FV (2021), PMID 33539788

Hits (1):
- SYVN1 (synoviolin 1): Log2FC -0.535
